Talc_NCI-H661
Homo sapiens, Harmonizome dataset Tahoe Therapeutics Tahoe 100M Perturbation Atlas

Talc perturbation in NCI-H661 cell line (Tahoe Therapeutics)

Set type: drug perturbation
Association: gene-drug perturbation associations by differential expression of gene following drug perturbation
Measurement: gene expression by RNA-seq

Increased expression (100):
- NTM (neurotrimin)
- GAPDH (glyceraldehyde-3-phosphate dehydrogenase)
- PCLO (piccolo presynaptic cytomatrix protein)
- HSP90AA1 (heat shock protein 90 alpha family class A member 1)
- CTNNA3 (catenin alpha 3)
- IMMP2L (inner mitochondrial membrane peptidase subunit 2)
- PCDH9 (protocadherin 9)
- PARD3B (par-3 family cell polarity regulator beta)
- HSP90B1 (heat shock protein 90 beta family member 1)
- CADM2 (cell adhesion molecule 2)
- FTL (ferritin light chain)
- PLPP1 (phospholipid phosphatase 1)
- SAMD4A (sterile alpha motif domain containing 4A)
- RPL37A (ribosomal protein L37a)
- NEBL (nebulette)
- PLOD2 (procollagen-lysine,2-oxoglutarate 5-dioxygenase 2)
- NHSL1 (NHS like 1)
- ADGRV1 (adhesion G protein-coupled receptor V1)
- STMN1 (stathmin 1)
- B2M (beta-2-microglobulin)
- IGF2BP3 (insulin like growth factor 2 mRNA binding protein 3)
- PTMA (prothymosin alpha)
- CDH4 (cadherin 4)
- CTNNA2 (catenin alpha 2)
- MACF1 (microtubule actin crosslinking factor 1)
- MDK (midkine)
- KCNQ5 (potassium voltage-gated channel subfamily Q member 5)
- DHRSX (dehydrogenase/reductase X-linked)
- COL11A1 (collagen type XI alpha 1 chain)
- RPS12 (ribosomal protein S12)
- ZFP36 (ZFP36 zinc finger CCCH-type)
- IRF2BP2 (interferon regulatory factor 2 binding protein 2)
- HCN1 (hyperpolarization activated cyclic nucleotide gated potassium channel 1)
- SPTSSA (serine palmitoyltransferase small subunit A)
- TPM3 (tropomyosin 3)
- RPL18 (ribosomal protein L18)
- PPFIBP1 (PPFIB scaffold protein 1)
- P4HA1 (prolyl 4-hydroxylase subunit alpha 1)
- ZFP36L1 (ZFP36 like 1 zinc finger CCCH-type)
- NCOR2 (nuclear receptor corepressor 2)
- ERRFI1 (ERBB receptor feedback inhibitor 1)
- GALNTL6 (polypeptide N-acetylgalactosaminyltransferase like 6)
- FAM13A (family with sequence similarity 13 member A)
- ATP13A3 (ATPase 13A3)
- HNRNPH1 (heterogeneous nuclear ribonucleoprotein H1)
- MT2A (metallothionein 2A)
- RUNX1 (RUNX family transcription factor 1)
- TNS3 (tensin 3)
- RAD51B (RAD51 paralog B)
- ISG15 (ISG15 ubiquitin like modifier)
- GNPDA1 (glucosamine-6-phosphate deaminase 1)
- RPL3 (ribosomal protein L3)
- SLC2A3 (solute carrier family 2 member 3)
- NRG1 (neuregulin 1)
- RICTOR (RPTOR independent companion of MTOR complex 2)
- MARCKS (myristoylated alanine rich protein kinase C substrate)
- SPATS2L (spermatogenesis associated serine rich 2 like)
- GPX4 (glutathione peroxidase 4)
- HSPB1 (heat shock protein family B (small) member 1)
- DSCAM (DS cell adhesion molecule)
- DNAJA1 (DnaJ heat shock protein family (Hsp40) member A1)
- ASPH (aspartate beta-hydroxylase)
- SREBF2 (sterol regulatory element binding transcription factor 2)
- DDIT4 (DNA damage inducible transcript 4)
- MYO10 (myosin X)
- FOXG1 (forkhead box G1)
- RPS2 (ribosomal protein S2)
- STC1 (stanniocalcin 1)
- FILIP1 (filamin A interacting protein 1)
- NUCKS1 (nuclear casein kinase and cyclin dependent kinase substrate 1)
- ERC2 (ELKS/RAB6-interacting/CAST family member 2)
- NPAS3 (neuronal PAS domain protein 3)
- LRRC4C (leucine rich repeat containing 4C)
- ROBO1 (roundabout guidance receptor 1)
- TARBP1 (tRNA guanosine 2 -O-methyltransferase TARBP1)
- HMCN1 (hemicentin 1)
- PRELID2 (PRELI domain containing 2)
- CD44 (CD44 molecule (IN blood group))
- RPLP2 (ribosomal protein lateral stalk subunit P2)
- IFIH1 (interferon induced with helicase C domain 1)
- CTNNA1 (catenin alpha 1)
- MPP2 (MAGUK p55 scaffold protein 2)
- LARS1 (leucyl-tRNA synthetase 1)
- SQSTM1 (sequestosome 1)
- GSE1 (Gse1 coiled-coil protein)
- USP53 (ubiquitin specific peptidase 53)
- S100A10 (S100 calcium binding protein A10)
- SCFD1 (sec1 family domain containing 1)
- PRAG1 (PEAK1 related, kinase-activating pseudokinase 1)
- VARS1 (valyl-tRNA synthetase 1)
- HYCC1 (hyccin PI4KA lipid kinase complex subunit 1)
- ROCK2 (Rho associated coiled-coil containing protein kinase 2)
- ENO1 (enolase 1)
- FNDC3B (fibronectin type III domain containing 3B)
- RPS19 (ribosomal protein S19)
- MXI1 (MAX interactor 1, dimerization protein)
- PHIP (PHIP subunit of CUL4-Ring ligase complex)
- BICD1 (BICD cargo adaptor 1)
- ID1 (inhibitor of DNA binding 1)
- ECH1 (enoyl-CoA hydratase 1)

Decreased expression (100):
- ZFAND3 (zinc finger AN1-type containing 3)
- CDH10 (cadherin 10)
- FOXP2 (forkhead box P2)
- TSC22D2 (TSC22 domain family member 2)
- BACH2 (BACH transcriptional regulator 2)
- HSPA5 (heat shock protein family A (Hsp70) member 5)
- CDH6 (cadherin 6)
- PEG10 (paternally expressed 10)
- ENAH (ENAH actin regulator)
- ZNF292 (zinc finger protein 292)
- PABPC1 (poly(A) binding protein cytoplasmic 1)
- PDGFC (platelet derived growth factor C)
- HNRNPU (heterogeneous nuclear ribonucleoprotein U)
- G2E3 (G2/M-phase specific E3 ubiquitin protein ligase)
- MEIS2 (Meis homeobox 2)
- PUM1 (pumilio RNA binding family member 1)
- MRPS30 (mitochondrial ribosomal protein S30)
- MTF2 (metal response element binding transcription factor 2)
- RBM39 (RNA binding motif protein 39)
- TENM3 (teneurin transmembrane protein 3)
- RAD21 (RAD21 cohesin complex component)
- EVI5 (ecotropic viral integration site 5)
- RLF (RLF zinc finger)
- DST (dystonin)
- HSP90AB1 (heat shock protein 90 alpha family class B member 1)
- FBXO11 (F-box protein 11)
- YES1 (YES proto-oncogene 1, Src family tyrosine kinase)
- WDR43 (WD repeat domain 43)
- ADAM9 (ADAM metallopeptidase domain 9)
- TNRC6B (trinucleotide repeat containing adaptor 6B)
- KMT2C (lysine methyltransferase 2C)
- RERE (arginine-glutamic acid dipeptide repeats)
- SEMA3C (semaphorin 3C)
- GNB1 (G protein subunit beta 1)
- EIF3H (eukaryotic translation initiation factor 3 subunit H)
- PPP1R12A (protein phosphatase 1 regulatory subunit 12A)
- CXADR (CXADR cell adhesion molecule)
- HMGA2 (high mobility group AT-hook 2)
- SOX5 (SRY-box transcription factor 5)
- DDAH1 (dimethylarginine dimethylaminohydrolase 1)
- THBS1 (thrombospondin 1)
- NR6A1 (nuclear receptor subfamily 6 group A member 1)
- PTK2 (protein tyrosine kinase 2)
- VAPA (VAMP associated protein A)
- ARL6IP1 (ARL6 interacting reticulophagy regulator 1)
- COL3A1 (collagen type III alpha 1 chain)
- SUPT5H (SPT5 homolog, DSIF elongation factor subunit)
- STRN3 (striatin 3)
- RHEB (Ras homolog, mTORC1 binding)
- MEMO1 (mediator of cell motility 1)
- HMGB2 (high mobility group box 2)
- FUBP1 (far upstream element binding protein 1)
- MKLN1 (muskelin 1)
- CRY1 (cryptochrome circadian regulator 1)
- SIK3 (SIK family kinase 3)
- TMSB4X (thymosin beta 4 X-linked)
- TBC1D12 (TBC1 domain family member 12)
- CLTC (clathrin heavy chain)
- CSE1L (chromosome segregation 1 like)
- HP1BP3 (heterochromatin protein 1 binding protein 3)
- RPS16 (ribosomal protein S16)
- PRTG (protogenin)
- OGA (O-GlcNAcase)
- NCAM2 (neural cell adhesion molecule 2)
- OLA1 (Obg like ATPase 1)
- DNAJC1 (DnaJ heat shock protein family (Hsp40) member C1)
- MATR3 (matrin 3)
- CDC50A (cell division cycle 50 P4-ATPase accessory subunit A)
- SHROOM3 (shroom family member 3)
- NFAT5 (nuclear factor of activated T cells 5)
- TLK2 (tousled like kinase 2)
- ZNF385D (zinc finger protein 385D)
- SRP72 (signal recognition particle 72)
- RALGAPA1 (Ral GTPase activating protein catalytic subunit alpha 1)
- SP3 (Sp3 transcription factor)
- LUC7L2 (LUC7 like 2, pre-mRNA splicing factor)
- EIF3A (eukaryotic translation initiation factor 3 subunit A)
- HSPD1 (heat shock protein family D (Hsp60) member 1)
- AP3B1 (adaptor related protein complex 3 subunit beta 1)
- TXNRD1 (thioredoxin reductase 1)
- RYBP (RING1 and YY1 binding protein)
- METAP2 (methionyl aminopeptidase 2)
- OSBPL8 (oxysterol binding protein like 8)
- KHDRBS1 (KH RNA binding domain containing, signal transduction associated 1)
- KPNB1 (karyopherin subunit beta 1)
- BRAF (B-Raf proto-oncogene, serine/threonine kinase)
- ARID4B (AT-rich interaction domain 4B)
- COG5 (component of oligomeric golgi complex 5)
- LOC112694756 (uncharaterized LOC112694756)
- NUP155 (nucleoporin 155)
- SRP54 (signal recognition particle 54)
- CUL3 (cullin 3)
- SYNCRIP (synaptotagmin binding cytoplasmic RNA interacting protein)
- ARF1 (ARF GTPase 1)
- DSTN (destrin, actin depolymerizing factor)
- CENPE (centromere protein E)
- SREK1 (splicing regulatory glutamic acid and lysine rich protein 1)
- ACTR2 (actin related protein 2)
- ZEB2 (zinc finger E-box binding homeobox 2)
- NOP58 (NOP58 ribonucleoprotein)
